Organism: Homo sapiens
Source: Enrichr library LINCS L1000 Chem Pert
Set type: genes differentially expressed after treatment with a drug or compound
Resource: https://clue.io/

Up-regulated or higher (141):
BTN3A2 CA4 TAPBPL ACTL7A IGHM ESR1 APEH COL1A1 GTF2H2B GNAT3 KCNN4 ITGA10 COPS7A CDH3 ATN1 DTL CACYBP EXD3 FAP MLLT11 KDM4B KAZALD1 STK17A ABCA5 PLPBP
RFC5 PTGES ZWINT BCKDK TJAP1 PTK2B CALM1 PHKB CGGBP1 CCDC144A ARHGAP33 HFE ARG2 PLEKHH3 GCFC2 CCL25 RUSF1 CDC45 GTF3C2 RFX1 CASP6 ZWILCH ERLIN1 CALU OXSR1
IRS1 AKR1C2 CLIP1 PRP4K ZNF821 SCCPDH CYP2E1 GTSE1 CEP76 HDAC6 UBL4A PPP2R2D ALX3 CPA4 HSPH1 UTP14A ITSN1 EMC7 LAP3 ASRGL1 SNCA PRPH GUF1 HK1 BTF3P11
TBC1D1 TAX1BP1 EN1 CTF1 CAV2 PPP1CA CAPG BHLHE40 CPD MELK DNMT3L SDHAF3 FSCN1 MAGOHB CLOCK NOTCH1 TRMO TACC2 ITGA2B PLS1 IPO7 NR0B2 TRIM13 DGAT1 CSHL1
NR0B1 MAPRE3 PMAIP1 AKR1B1 GRM7 HINT1 PLCE1 DOCK10 ADCYAP1 CAMSAP2 CDK4 DYNC2LI1 RNF34 HSD17B11 BCL10 FBXO9 RHOV SYNGR3 XRCC4 ENDOU PSMB5 ADH5 ATXN10 CCNA2 RIMS2
GNAT1 ENTREP3 APOE HIGD1B POLE2 ADAMTS7 DCAF10 ZNF329 DLEC1 INVS FAM13B FLNA SYTL2 ARHGAP35 CDHR1 C5

Down-regulated or lower (189):
CDC123, ANGEL2, EEF1D, CD36, RGS2, AICDA, GADD45B, DFFB, CFLAR, NFATC4, HADHA, CDC14B, POLG2, GUCY1A2, CDC16, DNASE1L1, NUP133, COX7C, CALM1, IDH3G, OLFML2B, TMCO1, BCLAF1, CLSTN1, DKC1,
ASF1A, HEBP1, CNIH1, RFNG, DAXX, SATB1, DRAM1, CSH1, BTD, CEP85, SOX11, EPHA3, CHRNA4, REX1BD, GMIP, C22orf31, ADCY2, PIGB, APMAP, CTDSP1, HLTF, BOP1, FLAD1, PXN, ESRRA,
C11orf71, CCDC81, CIZ1, APPBP2, AP3D1, CPA2, IFT74, BIN1, NOX4, AGK, CHL1, CILP, TSPAN3, FOXF1, ADCY3, KIFBP, CD55, ATP2C1, APBB2, COPZ2, CALR, ASIC2, SPAG7, ASS1, CDKN2D,
CTSS, PPM1E, ASB8, CMKLR1, CTDP1, GFI1B, GRN, CCT8L2, PRCP, HMGCS1, DEGS1, FGA, MAPKAPK2, ANXA11, RAI14, EGFR, ASB1, GTF2E2, CCZ1, TWF2, AKT1, ALPL, ABCB6, LYRM1, CCDC59,
BABAM2, CYLD, CXCR3, BCL7A, PIGF, INKA2, ATXN2L, RECK, CCL22, GTF2A1, ADAM3A, CEP135, DNAJC22, ZC2HC1C, ACTR5, OGFRL1, CDKN1C, CHD7, BRD4, CYP1A1, ALG6, CRHR1, ELOC, SMAD3, ADRB2,
NPEPL1, DNAH6, HLF, TBC1D9B, GORASP2, NOP14-AS1, FNDC4, ISL1, RPA1, ACAA2, ARHGAP25, ADAM18, DCAF8, APC2, CD47, MUC1, DDX3X, FLJ11292, EIF3M, TMED10, ACOX1, BIRC7, ETV5, ADCK2, CCNC,
HROB, ADAM17, DNAJC1, STAT5B, ME2, OXCT1, TMEM230, PTPN21, TENT4A, CTSZ, ACSBG1, RNMT, AP1M2, CDC14A, GAB2, PGRMC1, CADM4, XBP1, FAM215A, POP4, GAPDH, COPZ1, PSMC4, TGFB1, COPE,
GM2A, GNAI3, TRAM1, CCNF, CDC42EP1, COCH, CREBBP, NIBAN1, STAMBP, FTSJ1, CALU, SLC37A4, SLC5A6, REEP4

Gene set: CPC001 HA1E 24H-imd 0354-10.0
